Organism: Homo sapiens
Source: Enrichr library LINCS L1000 Chem Pert
Set type: genes differentially expressed after treatment with a drug or compound
Resource: https://clue.io/

Up-regulated or higher (12):
ARFRP1, BAHCC1, C6orf62, CCR9, FAM234B, IQCH, LOX, MAP3K3, MIS18A, NR0B1, NRP2, TCF20

Down-regulated or lower (15):
ANKRA2, AOX1, EXTL3, CCHCR1, BGN, HNRNPH2, C2CD2L, PWP1, HSD17B12, AP1M2, OXCT1, FAT1, CFAP68, CFLAR, DAXX

Gene list: CPC004 PC3 6H-l 755507-10.0
